Organism: Homo sapiens
Source: Harmonizome dataset Carcinogenome Chemical Perturbation Carcinogenicity Signatures
Set type: small molecule perturbation
Association: gene-small molecule perturbation associations by differential expression of gene following small molecule perturbation
Measurement: gene expression by L1000 assay

Increased expression (23):
NUDT9, MAP7, NOTCH1, CCL2, CSK, HEBP1, AXIN1, TIAM1, INPP4B, CXCL2, ST3GAL5, CTSL, EVL, ZBTB18, EGF, KIF20A, NUP133, SHC1, BAMBI, CIAO3, DIPK1A, CCNA1, TMEM134

Decreased expression (30):
- LDHD (lactate dehydrogenase D)
- GTPBP8 (GTP binding protein 8)
- COG7 (component of oligomeric golgi complex 7)
- ST6GALNAC2 (ST6 N-acetylgalactosaminide alpha-2,6-sialyltransferase 2)
- OXA1L (OXA1L mitochondrial inner membrane insertase)
- ZNF586 (zinc finger protein 586)
- EIF5 (eukaryotic translation initiation factor 5)
- HACD3 (3-hydroxyacyl-CoA dehydratase 3)
- HSPA8 (heat shock protein family A (Hsp70) member 8)
- NRIP1 (nuclear receptor interacting protein 1)
- SMC4 (structural maintenance of chromosomes 4)
- PRKAG1 (protein kinase AMP-activated non-catalytic subunit gamma 1)
- SLC7A5 (solute carrier family 7 member 5)
- PRPF4 (pre-mRNA splicing tri-snRNP complex factor PRPF4)
- SLC35F2 (solute carrier family 35 member F2)
- WASHC4 (WASH complex subunit 4)
- TRIM56 (tripartite motif containing 56)
- YTHDF1 (YTH N6-methyladenosine RNA binding protein F1)
- NONO (non-POU domain containing octamer binding)
- ATF7IP2 (activating transcription factor 7 interacting protein 2)
- SUPV3L1 (Suv3 like RNA helicase)
- PKIG (cAMP-dependent protein kinase inhibitor gamma)
- IDH1 (isocitrate dehydrogenase (NADP(+)) 1)
- RNF167 (ring finger protein 167)
- BCL7C (BAF chromatin remodeling complex subunit BCL7C)
- PINLYP (phospholipase A2 inhibitor and LY6/PLAUR domain containing)
- TRMT2B (tRNA methyltransferase 2B)
- ASXL2 (ASXL transcriptional regulator 2)
- HSP90AB1 (heat shock protein 90 alpha family class B member 1)
- AKIP1 (A-kinase interacting protein 1)

Gene set: CRCGN014_HEPG2_3H:I09
1-benzyl 2-butyl phthalate 21.13 um perturbation at 3 h in HEPG2 (Carcinogenome)
